# BRD-K79222491_2-morpholino-9-(thiophen-3-yl)-N-((5-(trifluoromethyl)-1H-benzo[d]imidazol-2-yl)methyl)-9H-purin-6-amine_HA1E_6.0_h_10.0_um

Organism: Homo sapiens
Source: Harmonizome dataset LINCS L1000 CMAP Signatures of Differentially Expressed Genes for Small Molecules
Set type: small molecule perturbation
Association: gene-small molecule associations by differential expression of gene following small molecule perturbation
Measurement: gene expression by L1000 assay

Increased expression (90):
- CKB (creatine kinase B)
- RGCC (regulator of cell cycle)
- SLC26A2 (solute carrier family 26 member 2)
- ORM1 (orosomucoid 1)
- DCN (decorin)
- MSMB (microseminoprotein beta)
- SFTPB (surfactant protein B)
- CAV2 (caveolin 2)
- AIDA (axin interactor, dorsalization associated)
- IGL (immunoglobulin lambda locus)
- CADM1 (cell adhesion molecule 1)
- NPIPB3 (nuclear pore complex interacting protein family member B3)
- ADGRF5 (adhesion G protein-coupled receptor F5)
- CA2 (carbonic anhydrase 2)
- AEBP1 (AE binding protein 1)
- KCNS3 (potassium voltage-gated channel modifier subfamily S member 3)
- LTBP1 (latent transforming growth factor beta binding protein 1)
- SEPTIN2 (septin 2)
- FLT1 (fms related receptor tyrosine kinase 1)
- PON2 (paraoxonase 2)
- NEBL (nebulette)
- MYO1B (myosin IB)
- ENO1 (enolase 1)
- IER3 (immediate early response 3)
- GPM6A (glycoprotein M6A)
- PRKAR2B (protein kinase cAMP-dependent type II regulatory subunit beta)
- SELENOP (selenoprotein P)
- MMP9 (matrix metallopeptidase 9)
- SLC6A8 (solute carrier family 6 member 8)
- 1060P11.3
- RARRES2 (retinoic acid receptor responder 2)
- RPS4Y1 (ribosomal protein S4 Y-linked 1)
- KRT8 (keratin 8)
- EFEMP1 (EGF-like fibulin extracellular matrix protein 1)
- INHBB (inhibin subunit beta B)
- TPD52L1 (TPD52 like 1)
- FGFR3 (fibroblast growth factor receptor 3)
- CRABP2 (cellular retinoic acid binding protein 2)
- CPM (carboxypeptidase M)
- IFITM3 (interferon induced transmembrane protein 3)
- ALOX5 (arachidonate 5-lipoxygenase)
- LTB (lymphotoxin beta)
- TPSAB1 (tryptase alpha/beta 1)
- PPFIBP1 (PPFIB scaffold protein 1)
- PAWR (pro-apoptotic WT1 regulator)
- CHI3L1 (chitinase 3 like 1)
- RUBCNL (rubicon like autophagy enhancer)
- CHI3L2 (chitinase 3 like 2)
- KCNK3 (potassium two pore domain channel subfamily K member 3)
- STC1 (stanniocalcin 1)
- SST (somatostatin)
- IGHM (immunoglobulin heavy constant mu)
- TMEM158 (transmembrane protein 158)
- SDC1 (syndecan 1)
- IGFBP2 (insulin like growth factor binding protein 2)
- GDE1 (glycerophosphodiester phosphodiesterase 1)
- DPYSL3 (dihydropyrimidinase like 3)
- TUSC3 (tumor suppressor candidate 3)
- HGF (hepatocyte growth factor)
- ALDH3A2 (aldehyde dehydrogenase 3 family member A2)
- NUPR1 (nuclear protein 1, transcriptional regulator)
- BPHL (biphenyl hydrolase like)
- SPON2 (spondin 2)
- CCL2 (C-C motif chemokine ligand 2)
- SNX10 (sorting nexin 10)
- BLNK (B cell linker)
- POLR2E (RNA polymerase II, I and III subunit E)
- SOX11 (SRY-box transcription factor 11)
- EIF5A (eukaryotic translation initiation factor 5A)
- VSIG4 (V-set and immunoglobulin domain containing 4)
- TAX1BP3 (Tax1 binding protein 3)
- COL1A2 (collagen type I alpha 2 chain)
- MED13L (mediator complex subunit 13L)
- DKK3 (dickkopf Wnt signaling pathway inhibitor 3)
- DHCR24 (24-dehydrocholesterol reductase)
- IGFBP5 (insulin like growth factor binding protein 5)
- SCD (stearoyl-CoA desaturase)
- HLA-DQA1 (major histocompatibility complex, class II, DQ alpha 1)
- HPGD (15-hydroxyprostaglandin dehydrogenase)
- ITPR2 (inositol 1,4,5-trisphosphate receptor type 2)
- ASNS (asparagine synthetase (glutamine-hydrolyzing))
- EPHX1 (epoxide hydrolase 1)
- NRP1 (neuropilin 1)
- GUSBP3 (GUSB pseudogene 3)
- COL3A1 (collagen type III alpha 1 chain)
- TBX2 (T-box transcription factor 2)
- ALDH5A1 (aldehyde dehydrogenase 5 family member A1)
- CD47 (CD47 molecule)
- GPM6B (glycoprotein M6B)
- ME2 (malic enzyme 2)

Decreased expression (228):
GATA3, KIF23, SLC20A1, SLC7A1, SCAF8, INTS6, PLAGL2, WDR43, RAD9A, RAB14, TMEM11, SPTLC2, KAT7, NET1, CKAP2, TEX30, RBM7, SYNJ2, EFHD2, ING3, HSPA8, EXO1, CDR2, ADNP, RAPGEF2,
DNAJB1, GSPT2, CDK7, SERPINB2, PRPF4, ZNF267, COIL, CHORDC1, PPFIBP2, MYC, GTF2B, IL6ST, HNRNPA1, FHL2, IRS2, SMAD3, YTHDF3, ZMYM2, HMOX1, CBR3, GTF2E1, WEE1, FOXO3, IGF2BP3, WDR37,
DBF4, TBP, BAG3, SOX9, CDC25B, DYRK2, NAT1, UTP3, NRIP1, USP1, TSC22D2, OSER1, KAT6A, TEX10, HOXC6, FOXJ3, NCK1, IDI1, TIPARP, ZC3H13, CDCA4, TP53BP2, CHERP, ACBD3, MAPK6,
BCOR, TICAM1, RRP1B, KDM2A, FOSL1, GOLGA8A, SEC24A, RANBP2, SPRR1A, KDM5B, NUP98, WAPL, FBXO34, PDS5B, AURKA, PANK2, ZCCHC8, XBP1, PTX3, BLCAP, NGDN, KIF2A, KIN, NOP56, NXT1,
NOAZFP, ELMO1, CCNE1, EED, SERTAD2, SFRP1, RNMT, UBE2C, DYRK1A, CYTH1, ELF1, USP22, UGCG, OBI1, NFIL3, PAX8, MTF2, KRT14, DEFB1, SNAPC1, PARP2, GNE, HOXA5, RNF111, RUNX3,
RRP8, MEOX1, PLK1, SACS, LDLR, ARID4B, TRIM32, MSH6, RPL36AL, ARID5B, SUV39H1, TCN1, DDX39A, ARL4A, TSPYL5, ADO, BAG5, GGNBP2, MAP3K4, KEAP1, KLK10, RPP38, ADM, ALDH1A1, PROM1,
TUFT1, TIMM9, HJURP, ARHGEF2, DKK1, DUSP7, ZCCHC2, CDC25A, WIPF2, CCNA2, PIK3R1, WAC, CEP76, STIL, CCNF, AFF1, BCL10, HOMER1, DNMT3B, ZBTB11, MAFF, NTRK2, NRBF2, TNPO1, TFAP2B,
ZNF22, FBXO5, JADE1, EHD1, SNX11, SLC1A1, PFKP, NPAT, CDC6, PPP1R12A, ELK3, NUP62, TMX4, DUSP10, ZBTB1, PHF20, PATZ1, CKS2, TBPL1, CRY1, CYTL1, HSPH1, RYBP, ABCF3, SPRY2,
JMJD6, AKR1B1, MRPS30, RIOX1, NUP50, SAV1, REST, CDKN1B, RPL36, AKAP12, SAP30, CXCL14, RBM15, CENPA, ZBTB18, SMAD7, TBC1D4, RANBP6, DUSP4, NAV3, CREBBP, WDR82, PPIG, GAS1, FASTKD5,
FEM1B, CXCL1, NRN1
